Organism: Homo sapiens
Source: Enrichr library LINCS L1000 Chem Pert
Set type: genes differentially expressed after treatment with a drug or compound
Resource: https://clue.io/

Up-regulated or higher (146):
ADAM28, ADH1B, AHNAK, AKR1C1, AKR1C2, AMFR, ANGPTL2, ANKRD36B, APOD, ATF4, ATP2B4, ATP9A, BBOF1, BLVRB, BNIP3L, BTG1, C14orf132, C1R, C1RL, C1S, CALCOCO1, CAPG, CBLB, CCNG2, CD163,
CD59, CDK19, CDKN1C, CES1, CFD, CHI3L1, CXCR4, DCN, DDAH2, DEPP1, DNAJB2, DRAM1, DUSP10, ENO2, ERBB3, ERBB4, EZH1, F11R, FABP4, FAM114A1, FAXDC2, FHL1, FLOT1, FNBP1, FOLR1,
FOXO4, FTH1, FZD7, GAB2, GABARAPL1, GABRP, GADD45A, GADD45B, GAS6, GATA3, GBP2, GCC2, GHR, GPRC5B, GPX3, GPX4, GRN, GSN, H2AC6, H2BC5, HBB, HBP1, HLA-E, HMOX1, HOOK2,
IDS, IFI6, IFITM1, IL1R1, IRS2, ITPR3, KDM3A, KDM5B, KLHL24, LAMP2, LGALS3, LTBP2, LTF, MAPT, MARCHF8, MGLL, MMP7, MXI1, N4BP2L2, NDRG1, NMRK1, NPC2, NUPR1, OPTN, OXTR,
PBXIP1, PIK3IP1, PINK1, PLAAT3, PNRC1, RALGDS, RARRES1, RASGRP1, RETREG3, RIOK3, RNASE4, RPS6KA2, RRAS, SAT1, SC5D, SCD, SCGB1A1, SELENOP, SEMA3C, SERPINA3, SLC1A1, SLC24A3, SLC35E2B, SLC7A7, SOD2,
SOX4, SQSTM1, ST6GALNAC2, STX1A, SYNE2, TCEAL4, TFPI, THEMIS2, TIMP2, TNFAIP2, TNS1, TPM1, TPP1, TRAK2, TSC22D3, TUBA1A, VPS13C, VSIG4, VTCN1, WIPI1, YPEL5

Down-regulated or lower (155):
ABCE1, ANPEP, AQP3, ATP1B1, ATP5MC1, AURKA, BAZ1A, BIRC5, BOP1, BUB1, C1QBP, CAST, CCNA2, CCND2, CCT5, CD320, CDC20, CDC25A, CDC6, CDCA3, CDK1, CDKN3, CENPA, CENPU, CKS2,
CSE1L, CSRP2, CTPS1, CXCL1, CYCS, DBF4, DKC1, DLEU1, DLGAP5, DTL, EBNA1BP2, EGR1, EIF1AX, EIF2S1, EIF4E, EIF5A, ELOVL6, EREG, EXO1, FABP1, FAM216A, FEN1, FERMT1, FGFBP1, FOSL1,
G3BP1, GAL, GCH1, GINS1, GINS2, H4C3, HBEGF, HMGB2, HNRNPAB, HPRT1, HSP90AA1, HSPD1, HSPE1, ID1, IL1B, KCNJ15, KIF20A, KRT18, LBR, LEF1, LGALS3BP, LMNB1, LSM5, MAD2L1, MAK16,
MALL, MCM10, MCM3, MCM4, MCM5, MCM6, MKI67, MLEC, MRTO4, MYBL2, MYC, MYCBP, NDUFAB1, NET1, NETO2, NME1, NOLC1, NOP16, NOP56, ODC1, PA2G4, PAICS, PARP1, PBK, PCLAF,
PCNA, PDSS1, PFAS, PGAM1, PHGDH, PHLDA1, PHLDA2, PITX1, PLK1, PNP, POLE2, POLR3G, POLR3K, POP5, PRMT1, PRPS1, PSAT1, PSMG1, PUS7, QDPR, RANBP1, RFC3, RRM2, RRP1B, RRS1,
RUVBL1, S100A2, SCML1, SDF2L1, SEH1L, SHCBP1, SKP2, SLIRP, SMC1A, SNRPB, SNRPD1, SNRPF, SNRPG, SRM, SRSF7, TACC3, TFAM, TIMM8B, TMEM97, TMPO, TOP2A, TPRKB, TPX2, TRIP13, TYMS,
UBE2S, VRK1, WDR3, YRDC, ZWINT

Gene list: LJP006 MCF10A 24H-GSK-2126458-10
